Organism: Mus musculus
Source: Enrichr library HDSigDB Mouse 2021
Set type: gene signatures collected for Huntington's disease research
Resource: https://www.hdinhd.org/

Genes (914):
Aass Abcc1 Abcc12 Abcd2 Abhd3 Acad9 Acadm Acot1 Acot11 Acsl3 Acsl6 Acss1 Acss2 Acvr1c Acy3 Ada Adam1a Adamts2 Adamts9 Adamtsl4 Adap1 Adarb1 Adcyap1r1 Adm Adora1
Adprm Adra2a Adra2c Afap1 Afm Agt Ahcyl1 Ahrr Aim2 Ak4 Aldh1a7 Aldh3b1 Aldoc Als2cl Amhr2 Anapc5 Ankrd13a Ankrd27 Ankrd63 Anp32e Anxa5 Aoc1l1 Aplp2 Apod Apoe
Aqp4 Arc Arhgap11a Arhgap18 Arhgap9 Arhgef19 Arhgef26 Arhgef37 Armcx5 Arsb Arsg Asic1 Asic4 Aspa Aspg Asrgl1 Atl2 Atl3 Atp11a Atp1a2 Atp1b2 Atxn1 Axin1 Baalc Bace1
Barx1 Bbs2 Bcan Bhlhe40 Bhlhe41 Bicd2 Bmi1 Brca1 Btbd16 Btbd17 Btg3 C1qa C1qb C1qc C1ql1 C1ql2 C2cd4d C3 C3ar1 Cables1 Cabp7 Cacna1i Calb2 Calca Camkk2
Carhsp1 Castor1 Cbln4 Cbs Cbx4 Cbx6 Cbx8 Ccdc112 Ccdc121rt2 Ccdc122 Ccdc184 Ccdc190 Ccdc33 Ccdc78 Ccdc85c Ccdc89 Cck Ccnd2 Cd14 Cd2ap Cd38 Cd46 Cd48 Cd68 Cd82
Cd84 Cdc23 Cdc42ep2 Cdc42ep4 Cdh22 Cdhr3 Cdhr4 Cdk19 Cdkn1a Cdkn1c Cebpa Cenpe Cenpm Cenpo Cerk Cerox1 Cfap100 Cfap57 Chchd7 Chdh Chp2 Chst1 Chst2 Cideb Cipc
Cirbp Cited1 Cldn11 Cldn14 Cldn7 Clec7a Clmn Clspn Cmklr1 Cmtm5 Cnga1 Cnih3 Cnot10 Cntfr Cobll1 Col9a2 Coro2b Cpa5 Cpe Cplx2 Cpne3 Cpne7 Cpne9 Cpox Creb3l2
Creb3l4 Crh Cripto Crtac1 Cryba2 Crybb3 Csdc2 Csf3r Csrnp1 Cst7 Ctss Cul7 Cyb5r2 Cyp11a1 Cyth1 Cyth4 Dao Dbp Dbx2 Dcaf12 Dcaf15 Ddah1 Ddb1 Ddhd1 Ddit4l
Ddx17 Ddx60 Decr1 Depdc1b Dera Derl3 Desi1 Dglucy Dhcr7 Dhdh Dhtkd1 Diaph2 Dio1 Dio2 Diras2 Disp3 Dll1 Dlx1 Dlx2 Dmkn Dmp1 Dnah10 Dnah5 Dock8 Dph7
Dpy19l1 Drc12 Drd2 Dusp19 Dusp3 E2f2 Eda2r Ednrb Efcab14 Efhc2 Efhd1 Efhd2 Egf Eif2ak2 Elf5 Elmo2 Elovl1 Elovl2 Elovl6 Eml1 Endou Enho Entpd2 Epha2 Epn2
Epop Eps8 Epx Erbb3 Erbin Ercc3 Ethe1 Etnppl Eva1a Extl1 F3 Fa2h Faah Fabp5 Fads1 Fads2 Fah Fam107a Fam131c Fam171a2 Fam178b Fam20a Fam20c Fam216b Fam219b
Fam221b Fam227b Fam53b Fam78a Fam78b Farp1 Fastkd2 Fbln7 Fbxw7 Fcgr2b Fev Fezf2 Fgfr2 Fgfr3 Fgfr4 Firre Fjx1 Fkbp14 Fmnl1 Fnbp1 Fnbp4 Fndc5 Foxn3 Frmd8 Fubp3
Fxyd3 Fzd5 Gabrr2 Gal3st1 Galnt10 Galnt4 Galnt9 Gamt Garem2 Gask1a Gbp11 Gca Gch1 Gchfr Gcnt1 Gdnf Gdpd2 Gfap Gfod1 Ggt6 Gid4 Gja1 Gjb6 Gjc3 Glud1
Glul Gm773 Gna12 Gna13 Gnb4 Gon7 Gpam Gpc5 Gpd1 Gpr139 Gpr17 Gpr26 Gpr37l1 Gpr50 Gpr88 Gprc5b Gpt Greb1 Grifin Grm2 Grm3 Grm4 Grn Gsg1l Gstm2
Gtf2a1 Hacd2 Hcn2 Herc6 Hey1 Hfe Hfm1 Hip1r Hlf Hnmt Hoxa1 Hoxa7 Hoxb9 Hoxd10 Hoxd9 Hrh1 Hrh3 Hs3st2 Hsd11b1 Htr1a Htr1b Htr1d Htra1 Hyi Icam4
Idh2 Idi1-ps1 Ier5l Iffo1 Ifih1 Ifit1bl1 Igdcc4 Igf1 Igfbp5 Ighm Igsf21 Il12rb1 Il17b Il17rb Il1rap Il33 Ilrun Insyn1 Ints2 Ints6l Ip6k2 Ip6k3 Ippk Irak1 Irf2bpl
Irf8 Ist1 Itgax Itgb2l Itih3 Itk Itpkb Ivns1abp Jmjd7 Jph4 Kcna6 Kcnc1 Kcnc4 Kcng4 Kcnip3 Kcnj10 Kcnj11 Kcnj12 Kcnj16 Kcnj9 Kcnk10 Kcnk13 Kcnmb1 Kcnn1 Kcnn2
Kctd14 Kctd17 Kctd21 Kctd3 Kctd5 Kif13b Kif5a Kif5c Kirrel3 Klhdc8a Klhl35 Klk6 Klk8 Lad1 Laptm5 Lasp1 Lcat Lctl Lfng Lgals6 Lgi4 Lif Limd1 Lin28b Lin7a
Lingo1 Lix1 Lix1l Llgl1 Lmo1 Lnx1 Lpin3 Lpl Lpo Lrat Lrig1 Lrp2 Lrp4 Lrrc4b Lrrc71 Lrrc75a Lrrc8a Lta4h Lurap1 Ly6g6e Ly86 Ly9 Lyg2 Lypd1 Mab21l1
Magel2 Mal Mall Map6d1 Marchf11 Marco Mblac2 Mcf2 Mcf2l Mdfi Mdga1 Megf11 Meiosin Metrn Mfap3l Mfhas1 Mfng Mfsd2b Mgat5b Micall1 Mid1ip1 Mif4gd Mmd2 Mme Mmp12
Mmp15 Mmp17 Mobp Mphosph6 Mreg Mro Msmo1 Mtarc1 Mtfr2 Mthfd2 Mtss2 Mvd Mx2 Mybl1 Myh3 Myo1f Myoc Myorg Naaladl2 Ncan Nckap5 Ndrg2 Ndufaf6 Nebl Nectin1
Nes Neto2 Nfam1 Nfe2l3 Nfya Nfyb Ngef Nhlrc4 Ninj2 Nkain4 Nmi Nmnat2 Nnat Nos2 Nox4 Npas1 Npepps Npl Nppc Nptx2 Npy4r Nqo1 Nr1d1 Nr1d2 Nrarp
Nt5m Ntm Ntrk1 Ntrk2 Ntsr2 Nuak1 Nuak2 Nudt13 Nudt6 Nuf2 Nup50 Nwd1 Nxph3 Nxph4 Olfm1 Opn3 Otud7b P2rx4 P2ry6 Pacs2 Padi2 Paqr4 Paqr6 Paqr7 Paqr8
Parp12 Parp4 Parpbp Pax3 Pcdh15 Pcdh8 Pcdhac1 Pcp4 Pde8a Pdlim2 Pex5l Pfpl Pgbd5 Phactr4 Phka1 Phkb Phkg1 Phlpp1 Phtf1 Phyhipl Pi15 Pid1 Piga Pigs Pik3c2b
Pitpnc1 Piwil2 Pklr Pkp1 Pkp4 Pla2g4a Pla2g7 Plau Plcb2 Plcxd2 Pld6 Plekha8 Plekhm2 Plekho2 Plp1 Plpp2 Plpp3 Plpp4 Pls1 Plxnb1 Pm20d1 Pmaip1 Pmepa1 Pmm2 Pmp22
Pnoc Poc1a Polr2a Ppl Ppp1r1c Ppp1r3c Ppp1r9b Ppp2r2c Prima1 Prkag3 Prkn Prnp Prob1 Proca1 Prpf6 Prr14 Prr18 Prr29 Prss35 Psat1 Psd2 Psme1 Ptch1 Ptprc Pwwp2b
Pycr1 Qdpr Qsox1 Qsox2 Rab15 Rab37 Rab7b Rabep2 Rag1 Rap1gap2 Rapgef3 Rapgef5 Rarres1 Rasal1 Rasal3 Rasd1 Rasl10b Rassf2 Rbbp8 Rbm11 Rbm3 Rcn2 Rcor3 Rest Rfc3
Rft1 Rgcc Rgs6 Rgs8 Rhobtb2 Rhog Rhoq Rida Rims4 Riok1 Riox2 Rmnd1 Rnase1 Rnf114 Rnf43 Rpp25 Rrm2 Rtn4r Rxrg S100a9 S1pr1 S1pr3 Sack1b Sack1d Sack1f
Satb2 Saxo4 Scamp5 Scap Scg5 Scrg1 Scrt2 Sdc3 Sdc4 Sds Sec14l2 Sec24d Sel1l3 Sema7a Septin5 Serpind1 Serpinf2 Sertad2 Sfmbt2 Sfrp5 Sft2d2 Sfxn5 Sgcb Sgpp1 Sgpp2
Sh3bgrl Sh3bp2 Sh3bp5l Sh3glb1 Sh3pxd2b Shisa4 Sirt1 Slain1 Slc11a1 Slc14a1 Slc14a2 Slc1a2 Slc1a4 Slc1a7 Slc20a1 Slc22a3 Slc24a4 Slc25a16 Slc25a18 Slc25a22 Slc25a25 Slc26a3 Slc2a9 Slc34a3 Slc35b3
Slc41a1 Slc45a3 Slc4a4 Slc66a1 Slc67a1 Slc6a11 Slc6a4 Slc6a8 Slc6a9 Slc75a1 Slc7a10 Slco3a1 Smad7 Smoc1 Smox Smyd1 Snd1 Snhg18 Snrk Snx22 Snx7 Sorcs2 Sox21 Sox8 Spag5
Spag6l Sparc Sparcl1 Spata13 Spg7 Spin4 Spp1 Spsb4 Srd5a3 Srl Srpx Srsf5 Ssbp1 Ssbp3 Sstr2 St3gal1 St3gal2 St3gal4 St6galnac3 St8sia2 Stac Stat6 Stc1 Stim1 Stom
Stoml3 Stxbp2 Styk1 Sun1 Sv2b Syn2 Syne3 Sypl2 Syt7 Tacr2 Taf13 Tafa1 Tafa4 Tarm1 Tbc1d10b Tbc1d16 Tcf12 Tcfl5 Tead3 Tef Tekt2 Tektl1 Tesc Tesk2 Tet2
Tfdp2 Tgfb3 Tgif2 Thbs3 Them4 Thrsp Thsd1 Tifab Timp4 Tlcd1 Tlcd3a Tlcd3b Tln1 Tlr7 Tmc3 Tmc6 Tmc7 Tmcc2 Tmem151b Tmem182 Tmem212 Tmem229a Tmem229b Tmem273 Tmem47
Tmem50b Tmod1 Tmprss5 Tnfaip2 Tnfaip6 Tnfrsf13c Tpbgl Tph2 Tppp Tprkb Trac Trak1 Trap1 Trem2 Tril Trim25 Trim56 Trim59 Trim7 Trnp1 Trpv6 Tsc22d3 Tspan15 Tspan2 Tspan7
Tst Ttll8 Ttpa Ttyh1 Ttyh3 Tuba8 Tyro3 Ube2ql1 Ubl4a Ucma Ufd1 Unc5b Uox Usp11 Usp18 Usp53 Vav1 Vmac Vps11 Vps37b Vps51 Vsir Vwa1 Wnt3 Wnt7b
Wnt8b Wrap53 Xirp1 Xpa Ybx2 Ypel2 Zbtb1 Zfas1 Zfp28 Zfp64 Zfpm1 Zkscan2 Zkscan7 Zmpste24

Gene set: Genes Changed In Medulla Of 28 Week Old Atxn 1 154Q/2Q KI Mice Treated With ASO Vs Vehicle GSE114674
Study: GSE114674
